Ppar Agonist Rosiglitazone Paracrine GSE115221 1
Homo sapiens, Enrichr library RNAseq Automatic GEO Signatures Human

Study: GSE115221
Set type: genes differentially expressed between conditions of a GEO RNA-seq study

Up-regulated or higher (250):
OSCP1, ADGRL3, RND1, LOC102724560, GCNT1, FGF23, LMOD1, RP5-1056L3.3, STING1, RCOR2, PAQR8, NTPCR, PAQR4, LIFR, ANKHD1-EIF4EBP3, EIF3CL, CD1D, MEIS3P1, SLC2A11, DET1, ABCA6, FAM3C2P, RTN4RL2, TRIM32, EPPIN,
C20orf96, RP11-241F15.1, PIMREG, ARMC9, GAS2L1, STPG3, RP11-206P5.2, C3orf18, SLC22A17, ITIH6, PHF21A, HEXD, SYTL2, LDHC, KATNIP, BAX, PDGFRA, ARHGEF3, NFE2, PDE7B, ARSL, CYB561, DDR2, SPPL2B, PRDM7,
GREM1, PLIN5, RGS16, ASB9, PLBD2, TTYH3, NPM1P40, GPNMB, ZNF511-PRAP1, KAT2B, CRYBG1, PCDHGA8, CTDSP2, P2RY6, CCL2, RP11-146E13.5, G6PD, PINLYP, SLC35E2B, CHD3, ABCD1, SIDT2, ELOVL2, RP11-927P21.5, MARVELD3,
EFEMP1, CTC-429P9.4, AP002962.1, SLC30A2, CKB, KMO, CLEC18B, CLEC18C, GPR75-ASB3, ACTA2, ARSA, MAP3K11, PTPRZ1, MDGA2, TNS3, SALL2, PIK3R2, BDH1, VDR, CNIH2, PDZD2, PLPP3, TRIM16L, SDC2, RP11-1319K7.1,
NBR2, TBKBP1, KLF15, GCDH, MEGF10, DGAT2, ZBED1, MTA1, CNN2, RP11-195E2.2, DNM1, SPHK2, BP-21264C1.1, CTD-2514C3.1, DBP, KIF26B, EPHB4, C5orf63, LDB1, INPP5D, SEPTIN7P2, VCAN, BMX, CFAP119, KIAA1755,
PDE4B, KHNYN, SLC16A2, BAHCC1, TTC12, ANK1, TRIM16, GAB2, STK40, H3P6, TNRC6C, DHRS11, BTG2, DYNLT2B, TM4SF19-DYNLT2B, GCAT, LCTL, XXBAC-BCX105D18.9, SLC12A9, PRKD1, CTXN1, VIT, HTRA3, ST3GAL5, DENND11,
TP53, PCYT2, HTN3, PAM, CDK19, TXNRD1, TMEM88, PIDD1, INKA2, RP11-691N7.6, SCRG1, PRICKLE3, ITPKB, PCYT1B, NOX3, RP3-337H4.6, SYNE1, FBXW10B, RP3-403A15.5, MINDY1, ARTN, ABHD14A, CORO7-PAM16, DHTKD1, HCN1,
FAM20C, CXXC5, BBS2, CABLES2, PCGF2, TGFBR3, CORO2A, RP11-32B5.1, SNED1, REM1, SMPD1, RP11-435I10.4, CCDC92, DDX50P1, SEC31B, SLC7A14, VASH1, PPARA, NUDT14, CLCN3P1, SNAP29, ST20-MTHFS, TEX14BP, RP11-1264N5.1, PCOLCE,
DEPP1, C1QTNF9B, ARHGEF6, GSE1, TENT5B, STAT3, TLE6, TENT5A, SPACA9, SLC3A1, COL21A1, HPCAL4, CES2, LRIG1, DIP2C, TRIM21, DCHS1, ZNF608, APC2, DKK3, DHRS3, LDLRAD2, VWA7, DVL2, AC009022.1,
COL5A1, SLC44A2, STAC2, CACNB4, DNAAF10, ULK1, ZBTB42, LEMD1, LRP1B, ZNF469, TRIM60P18, DENND2B, PIGQ, PDE4A, TMED7-TICAM2, ZNF20, ITPRID2, SLITRK2, UNC5C, PCDHB5, BANK1, MBOAT7, TKT, CERS4, AC068134.10

Down-regulated or lower (250):
NAA20, RP11-386I23.1, HMGB1P3, SLC30A1, ACOX1, MICOS10-NBL1, RTL3, STK10, ACRV1, TNFRSF12A, BTG1, AKR1C3, PLIN4, RRN3, SERPINE2, PI4KAP1, TSC22D1, CTSC, FEM1C, TMEM135, LDHA, AREG, ACAA2, SLC25A20, PXDC1,
NET1, MCL1, MBL1P, SLC20A1, ONECUT2, TMEM139, KCNJ2, ADD3, ATP5F1AP10, SYNJ2, FST, KLHL2, PLIN2, SERPIND1, INHBA, SLC25A46, RP11-551L14.4, EIF2S2P4, TES, ELOVL6, ITGA2, TLR4, MRPS30, LGALS4, TINAGL1,
BCCIP, BNC2, S100P, CHMP5, KLF4, LLNLF-176F2.1, SLC2A13, TMEM184A, RP11-474G23.1, PPM1N, HR, MTRNR2L1, AKAP12, TMED5, MT-ATP8, HAUS6, LY6K, HSDL2, TBL1X, NDUFAF4, ACSL3, COTL1, UBE3D, PTPN22, PDE9A,
MTRNR2L11, ITGAV, PLD1, BTN2A1, AP3S2, ETFA, ACSM3, LANCL3, ARL6IP1, PPP1R1B, SLC25A25, TNFRSF1B, ABCC3, ADGRL4, MMD, TMED7, CASP7, AMOTL2, CHMP2B, PDK4, MTRNR2L12, EIF4E, TRIM25, SH2B3, AC000367.1,
SERTAD2, RGPD8, S100A10, RPL36A-HNRNPH2, AC012501.3, IMMP1L, PDLIM4, ISCA1P1, CC2D2B, AC008132.13, EMP2, PLAAT3, KLF5, S100A2, SLCO3A1, CPT1A, ULBP2, CORO2B, UPF3B, AP3B2, MZT1, AK4, NR1D1, RP11-542C16.2, AC009950.1,
AMIGO2, ITGB7, ZNF154, KLF10, TIMM8A, RHEB, RPGRIP1, CALCOCO2, APOL6, PTHLH, BRINP2, CHMP4B, PTPN4, MTRNR2L8, CSAG2, AK6, GPC1, ABO, ECH1, RORB, SRPX, B3GLCT, P4HA2, WSB2, RDH10,
RBM47, GDE1, ZNG1F, PSMC3IP, CTSW, MUC5AC, ADRB2, TSPAN12, SDC4, CHST11, VMP1, CT45A6, NUS1, COLEC12, LIF, NCOA7, ANGPTL4, PPP2R3A, ITGB5, LPCAT3, MZB1, RPL24P2, C1D, H3-3B, ANKRD18DP,
PDK1, RETSAT, CAT, SPOCK1, FHOD3, DOCK4, SUCLA2, HABP4, MMP19, WDR72, TIAM1, CCN6, POU2F1, RUMY3, JRKL, MED10, MTRNR2L6, RPL18AP3, TP53TG3, BMP2, RP11-974F13.5, PRSS12, CPA2, CXorf38, YBX1P2,
CALM2, CABLES1, OXSR1, SLK, KLF11, STAB2, PSCA, NPAS2, TDP2, FOXC2, ZSCAN31, MYH15, NEDD8-MDP1, SLC35G2, SQSTM1, PALM2AKAP2, IFFO2, SLC22A5, NOX4, CXCL3, ITPRIP, COQ5, OARD1, MT-ND6, ALAS1,
ANAPC10, ZBED5, PHLDA3, IL37, PHLDA1, PTGES, IL1A, INTS4P1, ANXA5, TSC22D2, MT-ND5, CNTNAP3B, LYPD3, MOB4, TTL, ACADVL, DBI, ZNF781, CPOX, TFF2, MTHFS, AGPS, EML5, FYB1, LY6E
